# Almonertinib (mesylate)_H4

Organism: Homo sapiens
Source: Harmonizome dataset Tahoe Therapeutics Tahoe 100M Perturbation Atlas
Set type: drug perturbation
Association: gene-drug perturbation associations by differential expression of gene following drug perturbation
Measurement: gene expression by RNA-seq

Almonertinib (mesylate) perturbation in H4 cell line (Tahoe Therapeutics)

Increased expression (100):
NDRG1, IGFBP3, CALR, GBE1, P4HB, KCNMA1, ZNF841, FNIP1, FAM219A, MT2A, PPP1R15A, RPL23, HNRNPA1, ZCCHC7, MYH9, SEC61G, RPL13A, COL5A1, GOLGB1, MSN, RPL37A, MAD1L1, BACE2, RPLP2, AKAP9,
SBF2, YEATS2, METTL15, HUWE1, RPS27A, SLC2A1, AVL9, COG5, TNRC18, RABGEF1, STC1, EEF1A1, ZNF146, DOCK5, NAV2, FLNA, N4BP2L2, HSPA8, TPM3, CDK19, UMAD1, EEF1G, RPL26, TBC1D22A, PABPC1,
GOLGA4, POM121, RPS12, SLC6A6, RPS19, CEMIP, RAPGEF6, NBEAL1, ZNF160, SHB, DGKD, DDX18, SPG7, RPL7A, TTC3, DDX3Y, DNAJC5, NFE2L1, RPL3, MDM2, RPL9, HNRNPA2B1, HDGF, HDAC9, RPS8,
RPS2, AFF1, SMAD3, PRKRIP1, GPR107, EEF2, BTBD9, USP36, ZNF451, GANAB, ACTN4, POM121C, HIVEP2, SAMD4A, BRD2, RPL18, RPS13, PRELID2, ACTN1, ITPR1, NUDCD3, RPS3, TIAL1, NUP214, ERI3

Decreased expression (100):
- FTL (ferritin light chain)
- HSPA5 (heat shock protein family A (Hsp70) member 5)
- NALF1 (NALCN channel auxiliary factor 1)
- FN1 (fibronectin 1)
- ZC3HAV1 (zinc finger CCCH-type containing, antiviral 1)
- SLC7A11 (solute carrier family 7 member 11)
- SEMA3A (semaphorin 3A)
- PDIA3 (protein disulfide isomerase family A member 3)
- TXNRD1 (thioredoxin reductase 1)
- GNAS (GNAS complex locus)
- VDAC1 (voltage dependent anion channel 1)
- GARS1 (glycyl-tRNA synthetase 1)
- ANXA2 (annexin A2)
- CD44 (CD44 molecule (IN blood group))
- TPM4 (tropomyosin 4)
- RPLP1 (ribosomal protein lateral stalk subunit P1)
- CANX (calnexin)
- MAP1B (microtubule associated protein 1B)
- NAMPT (nicotinamide phosphoribosyltransferase)
- TRIO (trio Rho guanine nucleotide exchange factor)
- AHNAK (AHNAK nucleoprotein)
- HSP90B1 (heat shock protein 90 beta family member 1)
- PKM (pyruvate kinase M1/2)
- RPLP0 (ribosomal protein lateral stalk subunit P0)
- PMAIP1 (phorbol-12-myristate-13-acetate-induced protein 1)
- CDK6 (cyclin dependent kinase 6)
- SEMA5A (semaphorin 5A)
- TIMP3 (TIMP metallopeptidase inhibitor 3)
- RTN4 (reticulon 4)
- CYP1B1 (cytochrome P450 family 1 subfamily B member 1)
- YWHAZ (tyrosine 3-monooxygenase/tryptophan 5-monooxygenase activation protein zeta)
- RLF (RLF zinc finger)
- PDE4D (phosphodiesterase 4D)
- GAPDH (glyceraldehyde-3-phosphate dehydrogenase)
- HSPD1 (heat shock protein family D (Hsp60) member 1)
- PLOD2 (procollagen-lysine,2-oxoglutarate 5-dioxygenase 2)
- SLC38A2 (solute carrier family 38 member 2)
- RBPJ (recombination signal binding protein for immunoglobulin kappa J region)
- TUBB (tubulin beta class I)
- NLGN1 (neuroligin 1)
- GNB1 (G protein subunit beta 1)
- SMURF2 (SMAD specific E3 ubiquitin protein ligase 2)
- FTH1 (ferritin heavy chain 1)
- CENPF (centromere protein F)
- ADM (adrenomedullin)
- SH3KBP1 (SH3 domain containing kinase binding protein 1)
- PTGS2 (prostaglandin-endoperoxide synthase 2)
- RAD21 (RAD21 cohesin complex component)
- MATR3 (matrin 3)
- PTK2 (protein tyrosine kinase 2)
- HSP90AA1 (heat shock protein 90 alpha family class A member 1)
- CLMP (CXADR like cell adhesion molecule)
- NFE2L2 (NFE2 like bZIP transcription factor 2)
- NCOA7 (nuclear receptor coactivator 7)
- JUN (Jun proto-oncogene, AP-1 transcription factor subunit)
- TENM3 (teneurin transmembrane protein 3)
- JMJD1C (jumonji domain containing 1C)
- GRB10 (growth factor receptor bound protein 10)
- USP3 (ubiquitin specific peptidase 3)
- INHBA (inhibin subunit beta A)
- IGFBP5 (insulin like growth factor binding protein 5)
- TOP2A (DNA topoisomerase II alpha)
- AHR (aryl hydrocarbon receptor)
- SEPTIN7 (septin 7)
- EGR1 (early growth response 1)
- CBX3 (chromobox 3)
- B2M (beta-2-microglobulin)
- CALM2 (calmodulin 2)
- ZC3H11A (zinc finger CCCH-type containing 11A)
- TNPO1 (transportin 1)
- TUBA1B (tubulin alpha 1b)
- VIM (vimentin)
- IFIT3 (interferon induced protein with tetratricopeptide repeats 3)
- QKI (QKI, KH domain containing RNA binding)
- RAB7A (RAB7A, member RAS oncogene family)
- IER3 (immediate early response 3)
- SLC25A36 (solute carrier family 25 member 36)
- EDIL3 (EGF like and discoidin domains 3)
- DCBLD2 (discoidin, CUB and LCCL domain containing 2)
- CD55 (CD55 molecule (Cromer blood group))
- PRSS23 (serine protease 23)
- CXCL8 (C-X-C motif chemokine ligand 8)
- PALS2 (protein associated with LIN7 2, MAGUK p55 family member)
- TXNIP (thioredoxin interacting protein)
- GNG12 (G protein subunit gamma 12)
- TMEM263 (transmembrane protein 263)
- HIPK2 (homeodomain interacting protein kinase 2)
- KMT2C (lysine methyltransferase 2C)
- HIP1 (huntingtin interacting protein 1)
- OSMR (oncostatin M receptor)
- RNF145 (ring finger protein 145)
- BTG1 (BTG anti-proliferation factor 1)
- PXDN (peroxidasin)
- EYA4 (EYA transcriptional coactivator and phosphatase 4)
- SMC4 (structural maintenance of chromosomes 4)
- POTEF (POTE ankyrin domain family member F)
- RAB2A (RAB2A, member RAS oncogene family)
- ZFR (zinc finger RNA binding protein)
- GLG1 (golgi glycoprotein 1)
- SSBP2 (single stranded DNA binding protein 2)
